# Trp53 KO mouse GSE48131 sample 2981

Organism: Mus musculus
Source: Enrichr library Gene Perturbations from GEO
Set type: genes differentially expressed after knockdown, knockout, mutation or overexpression of the named gene
Resource: http://www.ncbi.nlm.nih.gov/geo/

Up-regulated or higher (379):
4930455G09Rik, 5830472F04Rik, AA415398, Adgrf5, Adss1, Agpat2, Agtr1a, Ahcy, Akr1c18, Alas2, Aldh1a1, Aldh1a3, Aldh1a7, Aoc1, Aph1b, Apol7a, Apol9a, Apol9b, Arhgef39, Arl11, Arl3, Arl5a, Art4, Asf1b, Asprv1,
Aurka, Aurkb, Avil, B3galt4, BC048546, Bcl2a1b, Birc5, Bmp5, Bora, Bst2, Btbd19, Bub1b, C1qb, C1ql2, C1qtnf12, Cadps, Calhm6, Capn11, Ccl4, Ccl5, Ccnb1, Ccne1, Cd300ld, Cd52, Cda,
Cdc20, Cdca3, Cdca5, Cdca8, Cdh16, Cdk5rap1, Cdkn2b, Cdkn3, Cdt1, Cenpa, Cenpm, Cenpn, Cep55, Cfb, Cfd, Chac1, Chaf1b, Chchd10, Chi3l1, Chst7, Ckap2, Cldn1, Cldn6, Clhc1, Cmpk2,
Cnpy3, Cops8, Coxfa4l3, Creld2, Crlf1, Crtac1, Crybb1, Csmd2, Csrp1, Ctsc, Cuedc1, Cxcl1, Cyp4b1, D630003M21Rik, Derl3, Dhx58, Doc2b, Dsn1, Dusp26, Efcab11, Eid1, Eno1b, Epn3, Ercc5, Erfe,
Esco2, F11r, F5, Fam167a, Fam180a, Fcer1g, Fcgr1, Fcgr4, Fignl1, Foxm1, Ftsj3, Fzd10, Gabrp, Gap43, Gas2l3, Gbp3, Gdf15, Ghdc, Gins1, Gins2, Gja4, Gjb2, Gjb3, Gjb4, Gjb6,
Gm12250, Gm1943, Gna12, Gnl2, Gpn2, Gpr65, Gpx2, Gtpbp2, Guca2b, H2-Aa, H2-Ab1, H2-Eb1, H2-K1, H2-Ob, H2-Q5, H2-Q6, H2-Q7, H2-Q8, H2-T23, H2ac11, H2ac15, H2ac21, H2ac22, H4c17, H4c6,
Haspin, Hba-a1, Hbb-bs, Hbb-bt, Hmgcll1, Iffo2, Ifi27l2a, Ifi47, Ifit2, Ifit3, Igfbp2, Igfbp3, Il1b, Il24, Incenp, Inmt, Iqgap3, Irf7, Isg15, Ivl, Kcnh3, Kcnk2, Kcnn4, Kif20b, Kif22,
Kif23, Kif2c, Kif4, Kifc1, Klk1, Klk10, Klk1b24, Klk1b26, Klk1b27, Klk1b5, Kntc1, Kpna2, Krt14, Krt15, Krt17, Krt19, Krt20, Krt90, Lce3c, Lcn2, Lgals3bp, Lgals9, Lig1, LOC102632303, Ltf,
Lurap1l, Ly6a, Ly6e, Lypd8l, Mab21l4, Mad2l1, Manbal, Mboat1, Mcm6, Melk, Mmp10, Mns1, Mpo, Mrps12, Ms4a6d, Mthfd2, Muc20, Muc4, Mx2, Myo7a, Naglu, Ndufb10, Necap2, Notum, Npdc1,
Nppa, Nrm, Ntsr2, Nupr1, Oas1a, Oas2, Oasl1, Oasl2, Obp2a, Oip5, Ooep, Padi4, Parp12, Pbk, Pclaf, Pcsk9, Pdrg1, Phf11d, Phgdh, Picalm, Pidd1, Pif1, Pigu, Pinlyp, Plac9,
Plaur, Plek, Plk1, Ppil1, Prap1, Prr11, Prr3, Prss29, Psat1, Psmc3ip, Psmd2, Psmd8, Pthlh, Rab7b, Rad51ap1, Rad51c, Rasl10a, Rassf10, Rassf3, Rbbp9, Rbm14, Rec8, Rem1, Rem2, Rfc3,
Rflna, Ring1, Rnase1, Rnd3, Rpe, Rpp25, Rprml, Rps4l, Rsad2, Rundc3b, S100a8, S100a9, Sack1d, Sapcd2, Sash3, Sc5d, Sdcbp2, Sdf2l1, Serinc2, Serpina1e, Serpinb11, Sp5, Sftpd, Spp1, Sgpp2,
Siglec1, Ska3, Slc15a3, Slc23a3, Slc26a4, Slc35d2, Slc35f6, Slc66a1, Slfn1, Slpi, Smpd3, Sntg2, Snx7, Xdh, Sowahb, Spc24, Spc25, Spdl1, Spink2, Sprr2d, Sprr2e, Srd5a1, Srpra, Srpx2, St13,
Steap1, Stmn1, Sult1c2, Tapbp, Me1, Tcf19, Tdrd12, Tent5b, Tesc, Tesk1, Tff2, Thap4, Tlcd2, Tln1, Tlr5, Tmem125, Tmem126b, Tmem254, Tmem54, Tmpo, Tnfrsf12a, Tns4, Tor3a, Tpd52l1, Tpsab1,
Tpx2, Trhde, Trim30a, Trim62, Trnp1, Troap, Tspan8, Ttc27, Tyms-ps, Tyro3, Uap1, Ubd, Ube2s, Ube3d, Upk3bl, Uqcc6, Urah, Usp18, Wdr46, Wfdc10, Wfdc12, Wif1, Wnt4, Wnt7a, Wnt7b,
Rad51, Zbtb22, Zfp819, Zwilch

Down-regulated or lower (220):
E430026H10Rik, Osbpl6, Cwh43, Gzmd, Prkg2, Naip1, Ca12, Phf21b, Rab6b, Foxn2, Prkd3, Nxn, Amhr2, 9530059O14Rik, Slitrk4, Arg1, Scart1, Mnt, Cxcl17, 5830427D02RIK, E230020D15Rik, Mgst1, Ctse, Cd14, Arsg,
Ar, Trp53inp1, Pisd-ps2, Notch3, Slc5a11, Tspan1, Ndel1, Galm, Tmem100, Lrp2, Kcnq1ot1, Fxyd4, Ccng2, Hhatl, Cbr2, D130046C19Rik, Amt, Lpar4, Trp53, Creb5, Tfcp2l1, Aqp8, Lrpap1, Aspg, Hdc,
Galnt10, Tmc5, Mt3, C130045I22Rik, Naip5, Slc6a13, Trim11, Sectm1b, Pllp, Fah, Adamts7, 4933427D14Rik, Smim48, Cpne4, Sh2d2a, A030011A13Rik, Supt16, Tpt1, Rxfp2, Serpina3n, Gm10115, Vwa5a, Mzb1, Magix, Casp4,
Pla2g10, Fxr2, Pou2af1, Gm9895, Srd5a2, Dcxr, Ifi202b, Ehd3, Rnft1, Fam20b, Pla1a, Msc, A930004J17Rik, Pdzk1ip1, Slc7a8, 1700123O20Rik, 2810455B08Rik, Cndp2, Sema4a, Ccdc184, Cap1, Ces1d, Ccl8, Gpr135, Rapgefl1,
Nt5e, Lpar3, Cdh1, Gkn3, Ephx1, Rccd1, Serpina1b, Sik2, Vit, Gcnt3, Gsta4, Sertad4b, Acod1, Rab15, Adamts19, Fst, Txndc9, Hapln3, Slc51a, Wnt16, Sult1a1, Sparc, Mme, Armh4, 2510010K19Rik,
Cdo1, Lacc1, Bcl2l15, Spink1, Pnpla1, Clec11a, Rnft2, Bpifb5, Zeb1, Klrg1, Acss1, Pde3b, Plekhs1, Cd209f, Trim16, Cfl1, Riiad1, Ptpru, C030013C21Rik, Atp1b1, Loricrin, Rgs4, Cited4, Sectm1a, Tnnc2,
Il17rb, Smpdl3b, 2310061G22Rik, 2900060B14Rik, Atp8a1, Ddit4, Hs3st1, Lypd2, Tnfrsf11a, Itprid1, Slc2a3, Ctsd, Sorl1, Pla2g2e, Atp13a4, Hmga2-ps1, Gal3st4, Ovgp1, Vstm2a, Thrsp, Atp10b, C130040J23Rik, Cyp2e1, Ptprv, Cacng7,
Adgrd1, Wfdc3, Myl12a, 4930555G01Rik, Anpep, Tmem260, Irag2, 6720427H10Rik, Arhgap32, Pcyt1b, Pepf, Cbs, Zfp738, Tnfrsf21, C230037E05RIK, D6Mit97, Aard, Ptgdr2, 9430064K01Rik, Scnn1a, D4Ertd681e, Rgs5, Psmb5, Tpbgl, Fabp6,
Slc39a9, B3gnt5, H2aj, Pof1b, Fos, Clca1, Tent5a, Prok2, Cyp2f2, Cdadc1, Cldn23, Spen, Rims3, Cntn1, Adrb2, Sdk1, D230034L24Rik, Nlk, Myo3b, Mrpl55

Study: GSE48131
